Organism: Homo sapiens
Source: Harmonizome dataset NIBR DRUG-seq U2OS MoA Box Gene Expression Profiles
Set type: drug perturbation
Association: gene-drug perturbation associations by differential expression of gene following drug perturbation
Measurement: gene expression by RNA-seq

Increased expression (177):
ATP6V0B, MMP9, KISS1, TIMP1, MT2A, HMGA1, TGM2, HRNR, SAA2, MFSD2B, IL32, RANGAP1, PSMD2, SSR3, LINC02762, MVP, CTSS, TNIP1, SYTL3, BEX2, SELENOM, ITPA, SCG5, SDC4, CD59,
ALPL, ARPC1B, HDAC5, OSBP2, GPR176, EFHD2, CD63, KCTD11, GSTO1, SPHK1, TMEM132A, FAU, ITGB5, SSR4, CSF2, PRR9, PFN1, SH2D2A, PLAUR, SHC1, TMEM205, AUP1, ZNRD2, FKBP1A, SLC25A37,
CIB1, TM4SF1, ETV4, LAMC2, TOMM34, AMDHD2, COL22A1, CPAMD8, QSOX1, HLA-E, LRRC8A, CTSB, RHOC, EID3, SLAMF9, TMEM208, GUK1, HGS, SFXN3, ABHD14A-ACY1, IL1A, PLEC, VGF, FXYD5, SQSTM1,
ID3, MYH16, TNFRSF12A, TRMT61A, MAFF, NME1, TRAF1, VSTM1, IFI27L2, SERPINA1, KRTAP2-3, SAA2-SAA4, CXCL8, TSPAN4, PPP1R15A, MYDGF, NFKB2, UBC, MMP1, FHOD1, CCL2, NFKBIA, APOBEC3B, PHC2, IL1RAPL1,
TERT, DRC4, MFGE8, SCAMP3, SPANXB1, CASP4, ESM1, DDX41, A2M, CD82, KRT34, SLC48A1, AP2S1, SMAGP, RNF181, GPR3, RPS5, RPS15, FRMD6, TRAP1, BIK, CYP1A1, MBOAT7, ACSL5, UBXN1,
SPRR2A, ATP5MC1, ANTXR2, C3, FOSL1, CSNK1E, PPP6R1, NUDC, IL4I1, ETNK2, CLIC5, TTLL12, SYP, FBXL15, RNF145, CHPF, EEF1AKMT4, PES1, NFKBIE, STARD3, MFSD12, TPM2, ISG20, DNPH1, UPP1,
SLC25A22, IFITM3, CNPY2, VPS25, RPL35, NNMT, AIG1, LTB, RELB, RSL1D1, NAA10, GET3, IL24, MAPKAPK3, RRP1B, BUD31, MDGA1, RPL19, ITGA2, KIFC3, TRMU, SEMA7A, CTPS1, GCNA, DNMBP,
ZNF593, PRDM1

Decreased expression (191):
TMSB4X TPM1 KRT17 S100A10 CLPTM1L MAGED1 MDK HSPB1 GLS2 EDN2 MARCKSL1 PDLIM1 GSTM4 HAPLN1 SMIM29 CXCL14 SSC4D CRYAB COL1A1 TAGLN FSCN1 ALDH3B1 FOXS1 SPARC TINAGL1
LOXL1 HCFC1R1 AP1M2 ACKR3 CAVIN1 ERG28 FSTL1 RPS27L RAB7B METRNL ADGRG1 STMN1 CLU ALOX5 CTSL KRT80 GLIPR2 TADA3 WNT11 RNF187 PIGS PCLO C5orf46 TUBB2B COL16A1
CPA4 ACTG1 CRLF1 TP53I11 FHL2 SNRPN C1QTNF12 SERPINH1 PDLIM2 MAB21L4 SELENOW PFDN1 RTL8C REXO2 CALB2 GSN RHOBTB3 SDC1 LMCD1 CRABP2 UBL4A HES6 AKIP1 MYL9 TMEM37
CNN3 PDXK NME4 CRIP2 HNRNPA1 RECK LONP1 LSM4 SUMO2 ZFHX4 FTL SNAPC1 IDH1 PSD3 SEPTIN6 FADS2 SCD FDFT1 GP6 TYMS IGFBP5 TK1 SEMA3B FLOT1 RAB11FIP4
GPX1 GNAS COMMD6 RHOB ECH1 HR LCTL FTH1 SDC2 ZNF32 HRCT1 PKIB UCP2 IRS1 CHORDC1 FKBP9 S100A2 SLC12A7 CREB3L1 TRIM6-TRIM34 GADD45B DKK3 MAP3K20 SYT12 IMPA2
CD70 PHLDB2 L1CAM PARD6G CBX1 POTEF RUSC1 RARRES2 OSBPL10 TNNT2 JUND CSTB CARD10 TUBB2A CTXN1 HNRNPDL REV1 JUP TNNI3 CYB5A DUSP12 FZD1 EIF4G2 CDKN2D METTL9
COMMD3-BMI1 IFI30 PCBP4 PCLAF UGP2 C8orf82 CNN1 SOX4 ANXA2 NUP37 PFKFB4 TMSB15B TMEM200C GPT2 SPINDOC GINS2 TRIM16 SSBP2 LDLRAD4 SFPQ CDKN3 TRIM5 PDLIM7 CXXC5 LPCAT3
HNRNPA0 WDR45B TMEM41B CLDN4 DIPK1A NF2 YWHAQ EVL CMC4 YBX2 CSDE1 KRT8 KRT33B TAGLN2 GLYAT GPC2

Set: BD-90-DK64_10uM
Dose=10uM, A-366, EHMT1/2 inhibitor targeting EHMT2, EHMT1 (Novartis, 76285486)
Link: https://pubchem.ncbi.nlm.nih.gov/compound/76285486
